# ZYG11B

Organism: Homo sapiens
Source: CM4AI KOLF21J CRISPRi Gene Perturbation Atlas, Harmonizome

Up-regulated genes (294):
LBHD2, ANXA1, ERGIC1, ALAS2, RBM12B, CLDN34, RNF166, LCN12, RAX2, UCP3, SRL, TCEANC, ARL5C, RNF26, MBLAC1, TTLL10, CLEC4D, FCER1G, OR8A1, ZNF716, MRNIP, KIF20B, F7, RHOJ, NCOA3,
CD86, EFCC1, PRDM12, GBP3, CXorf65, HAO2, OR2F1, KIF7, ITGAL, EBLN1, KIF22, TRMT10A, KDM4C, IFIT1B, CCDC184, ANKRD34A, TMEM176A, BRINP2, NOS1, TMIE, MAGED4, TMEM225B, RTN4RL1, CD209, NUTM1,
CCDC197, SLC39A4, LRRC23, DNMT3L, CST1, ZBTB46, PRRC1, ZC3H11A, TMEM100, WRAP53, KRTAP13-4, MYO1G, DEPP1, ZFP41, QKI, PGLYRP3, APOA5, DRD3, CSF3, ANXA8, MMP20, H1-6, LAMC2, HRCT1, SERINC4,
TBC1D26, ICAM4, TPRX1, SRFBP1, MIA, MEIOSIN, USP17L2, CNTF, TMEM271, TRIM31, CHKA, PTGS2, MOSPD3, UGT8, PABPC4, TMC2, ZNF107, MFN2, PMP2, ETV3L, BCO1, ADM, DMRTB1, GLOD5, ASCL1,
FMOD, MAEL, PON1, CTAGE15, FAM163A, UTS2R, BMP5, ADRB2, ACOT1, SLC35D2, STING1, SPINK6, APOB, NUDT18, TGM7, RBPMS2, GPR150, TJP2, ZSCAN5B, TRMT6, NANOG, ADAT2, PNMA6E, DPY30, FAM234B,
IFIT2, NSMCE4A, CFAP65, SERPINC1, GDPD3, OSR2, JADE3, ASPA, RRAD, IL1B, FSTL5, CD22, GJA10, NFIX, TRH, PADI4, SLC22A7, ACP7, TACR2, COA3, LHFPL4, FER1L6, VSX1, CD80, LAMP3,
OR2A42, C8orf74, ADAD2, AWAT1, CLUL1, FBXO40, SLC6A4, SUCO, MYPN, MYO7B, AURKA, SPINK9, SCGB2B2, CGREF1, C17orf75, NR1I3, TMEM238L, STMND1, CDK5RAP2, CCL2, RTL9, AJM1, ERAP2, OIT3, EML5,
OXGR1, LIX1, THBD, TSPAN16, CD68, RSPH1, IL21R, CSTA, PARP14, BBS5, EPX, BCL6, RIMBP2, SLC2A1, USH1G, ATP6V0D2, ZNF98, LRRC36, GLRA1, WDR73, TMTC1, C7orf33, DNAI7, PRR15L, TNFRSF19,
MTTP, NOTUM, RERGL, LY6G6C, MBNL1, PPP1R3A, DTHD1, CHRNG, SPAAR, SMLR1, CCDC13, CSRNP2, TEX38, TTC22, R3HDM4, SDR9C7, SLC25A52, CYP3A4, TRPM1, EGFL8, NDUFS3, MFSD11, KLK4, KLK7, CALHM5,
TMEM132D, PTGER2, RHOXF2, RBM19, RAB3D, GIPC3, RAD21L1, TBXT, BCL2L15, MPL, JAML, HJURP, SCRT1, RMC1, NLRP5, UTP14A, CYP2C19, SLC6A3, EGF, LARGE1, PRDM14, XCL1, CD40, SLC39A14, C9orf152,
LPA, EPHB4, SLC9A2, HHEX, ANGPTL3, NOD2, WNT9B, CDKN2B, WDFY4, RMDN2, METTL21C, PPP6C, NPR3, PRODH2, PRH2, OR52A5, IFT43, PECAM1, RNASE6, ADAT3, EFCAB3, RAD51AP2, CARHSP1, SLC5A9, ARHGAP15,
FKBP1B, PRCD, GP1BA, TXNDC8, KCNN4, PVRIG, CXCL16, CSF1R, DIAPH1, PLA2G5, ASB15, MAPK3, ABLIM3, PHC1, SPOCK2, PF4V1, FAM47E, LRG1, GDNF
